PHA-848125 GSE18552 mcf7:139
Homo sapiens, Enrichr library MCF7 Perturbations from GEO

Study: GSE18552
Set type: genes differentially expressed in MCF7 cells after a perturbation
Resource: http://www.ncbi.nlm.nih.gov/geo/

Up-regulated or higher (176):
ANAPC11, AP1S1, AP2M1, AP2S1, APP, APRT, ARL6IP5, ARPC1B, ATP5F1E, ATP5ME, ATP5MJ, ATP5MK, ATP5PF, ATP6AP1, ATP6AP2, B2M, BCAP31, BLOC1S2, C12orf57, C1orf162, CAPNS1, CD63, CD81, CDKN1A, CETN2,
CHCHD2, COX5B, COX6A1, COX6B1, COX7A2, COXFA4, CREG1, DAD1, DBI, DDOST, EEF1B2, EEF2, EGR1, ELOB, ERP29, FAU, FIS1, FTH1, FTH1P5, FTL, G6PD, GABARAP, GADD45A, GAPDHP62, GPI,
GPX4, H2AC19, H2AC7, H2AC8, H2BC10, H2BC12, H2BC12L, H2BC21, H2BC5, H2BC6, H2BC7, H2BC8, H2BC9, H3C10, H3P6, HINT1, HSBP1, HSD17B10, IER5, IFITM3, ISCU, ITM2B, KHDC4, LAPTM4A, LAPTM4B,
LGALS1, LOC654342, LY6E, MDH2, MIF, MRPL53, MRPS24, MSMB, MT-CO2, MT-ND2, MT-ND3, MT-ND4, MTCH1, MUCL1, MZT2A, NDUFA1, NDUFA13, NDUFB11, NDUFB2, NDUFS5, NEDD8, NGRN, NHP2, NME1-NME2, OAZ1,
OST4, P4HB, PARK7, PFDN5, PFN1, PGAM1, POLR2J, PPIB, PPM1D, PRDX4, PRDX5, PSAP, RBM4, RPL11, RPL12, RPL19, RPL22, RPL22L1, RPL26, RPL27, RPL29, RPL3, RPL36, RPL36A, RPN2,
RPS12, RPS13, RPS14P3, RPS16, RPS25, RPS5, RPS6KB1, RPS9, S100A11, S100A13, S100A16, S100P, SDCBP, SF3B5, SH3BGRL, SKP1, SNHG6, SNRPD2, SOD1, SPCS1, SPINT2, SRP14, SRP9, SSR4, STRA13,
SUMO4, TFF3, TIMP1, TMBIM6, TMED10, TMEM14A, TMEM258, TMSB10, TMSB4X, TOMM6, TOMM7, TPI1, TSPAN13, TXN, TXNDC5, UBA52, UBL5, UQCC4, UQCR10, UQCRH, UQCRQ, WDR83OS, YBX1, ZFAS1, ZNF12,
ZNF263

Down-regulated or lower (424):
IMP4, PFDN4, PTPRK, MAD2L1, XPOT, MOB4, COPS5, CHCHD3, PTTG1, EIF4A3, XBP1, EED, STIP1, TDP2, SRSF1, UBB, TRIP13, PSMC3, PWP1, NOC3L, NET1, NUP35, RAE1, MSH2, VRK1,
KIF20A, MMADHC, MRPL47, RAB1A, PBK, ARMC1, CSE1L, FSAF1, UTP4, GOLGA5, RAB6A, LEO1, NANS, SLC25A32, DDX1, ZNF146, BCAS2, EIF3J, ZFP36L2, PPP1CC, PSMA6, MTHFD2, CCNE2, RSL24D1, KLF10,
GDI2, LOC100506847, UBA2, FTSJ3, ARF4, FAHD1, NRIP1, ODC1, OLA1, SLC2A10, EIF2S2, GYG1, MRPL15, EXOSC8, YWHAG, PSMD12, NOP58, VBP1, CYREN, CETN3, TRIM33, PRR11, METTL2A, TMEM60, GMNN,
EZH2, SLBP, PSMG1, UGDH, PLEKHF2, RTRAF, DNAJA3, MSRB1, UTP18, PSMA5, SEC16A, MRPL42, HIF1A, FEN1, SPIN4, PSMD6, SDC3, MCM7, AHSA1, NR2F2, RAD51C, CMC2, NOL7, SNW1, ASAP2,
GAR1, ZNF217, MAT2A, TRIM37, GNPNAT1, MYO5C, VPS72, HSPB1, LMNB1, RPL36AL, SNRPA1, C6orf62, CFAP20, DYNC1I2, APPBP2, MLPH, ZWINT, STAU1, TDG, C14orf119, PSMD4, CCNB1, CYP51A1, LTAP1, NUSAP1,
EEIG2, CDV3, HSPA8, CACYBP, KPNA2, BAMBI, UBR7, TOMM20, RAB9A, STC2, RHPN2, HMMR, SACK1D, MTERF3, DCPH1, TMPO, RRM2, EIF4A1, ARCN1, RPL7L1, RAP1B, HAUS1, MAIP1, METRNL, PIGP,
GPRC5A, MRPS18B, TUBB4B, SNRPD1, UNC50, NDUFV2, TFAP2C, TAF7, MRPL14, PCNA, ISCA2, PPIF, ESRP1, MRPL3, EIF3E, UBE2C, BZW2, HNRNPAB, TFF1, MSMO1, NIF3L1, CPSF3, PRPF4, MOAP1, LASP1,
PSMC5, AMIGO2, ZNF706, BAG3, DDX5, HNRNPF, PLK2, MAEA, GLUL, HENMT1, RFC4, ANLN, RNF114, NAE1, RDX, DYNLL1, ZNF367, HMGB2, SRSF2, CDK1, HILPDA, SLC38A1, TRA2B, HSPA1B, BAZ1A,
UHRF1, ILF2, CTBP2, GLA, BMI1, RBMX, IRF2BPL, UBQLN1, CERS2, EPS8, COPB1, SPOPL, PDCD10, CHSY1, CCND1, ABCE1, SRP19, CEP55, SCAF8, SLC35A1, IARS1, GTF2IP1, TPX2, RAB10, NORAD,
METTL23, CEP20, AREG, CCNA2, PNRC2, INTS13, NOL11, HSPA1A, CYC1, NDC80, GLRX2, CCT5, WDR12, XPO1, ATP1B1, CA2, PTP4A2, AIMP2, MRFAP1L1, RACGAP1, DEK, EIF2A, SLC38A2, ACTL6A, MBD4,
FAM8A1, EIF2S1, GTF2H2, ACTR10, CXXC5, NUP37, POP5, PRIM1, NHERF1, METTL5, UBE2E1, APEX1, HSPH1, CBX4, SMIM15, NUP107, RPF2, C2orf69, TUBD1, PRMT6, TOPBP1, EIF3D, SRSF7, KIF14, NMD3,
LXN, SRSF5, PSMC6, F8A1, BOD1, MEPCE, RAB5A, RMI2, VDAC3, STARD7, NCOA4, CLIC3, AURKA, DBF4, ENOPH1, ARMCX6, WAC-AS1, CLIC1, PSMA4, BRIP1, ARL8B, CCT6A, CEBPZ, PARP2, SYTL5,
TRMT10C, SRSF3, PNMA1, PRR13, ATF4, SQLE, H4C3, ARMCX1, AGR3, PSMC1, CKS2, USP1, ATIC, PPIL1, DNAJA1, WWP1, B3GALNT1, RUMY4, GCH1, COPS2, GNL3, EMG1, CEBPB, TMEM138, LOC100129361,
TUBB, ATG3, DIABLO, MRPS6, GSE1, LMBR1, PPP1R15B, RAN, DARS1, PRMT5, DSP, KIF5B, MAPK6, PTRH2, ATAD2, ANP32B, PRC1, MELK, TSG101, TTK, MRPL9, JAGN1, WDR3, IDI1, KLHDC2,
SMC4, SFN, ACTR3, E2F8, CDKN3, TATDN1, MRPL27, MTIF2, PRPF19, MRPS23, GET1, RARS1, ACKR3, PCBP1, ZC3H14, GINS1, EMC2, UBE2T, DDX21, GOLPH3, ATXN7L3B, LYSMD2, EIF3M, TPRKB, CCT4,
NOL8, USP32P2, RFK, AMD1, CCDC59, RMND1, UBE2S, DENR, EIF4H, PSMC2, PSMA1, RMI1, SYTL2, TNFRSF12A, DDX3X, INTS8, LYSET, MRPL36, RAD21, PBDC1, PNRC1, DKC1, SLC6A14, GRHL2, EIF5,
ARPC5L, MRPL18, CENPA, COMMD3, DHX15, IRS1, NUDT19, CCT2, SPC25, MCM6, BUB3, PSMG2, DNAJB1, FDFT1, POLE2, PTGES3, GSKIP, TJP1, CREB3L4, PITPNB, KRT80, TM2D2, DLGAP5, PPIL3
